Organism: Homo sapiens
Source: Enrichr library LINCS L1000 Chem Pert
Set type: genes differentially expressed after treatment with a drug or compound
Resource: https://clue.io/

Up-regulated or higher (63):
- ADAMTS8 (ADAM metallopeptidase with thrombospondin type 1 motif 8)
- AKIRIN2-AS1
- AKR1A1 (aldo-keto reductase family 1 member A1)
- AOC2 (amine oxidase copper containing 2)
- ATP5F1D (ATP synthase F1 subunit delta)
- ATP5PF (ATP synthase peripheral stalk subunit F6)
- ATXN1 (ataxin 1)
- BAHCC1 (BAH domain and coiled-coil containing 1)
- BCAR3 (BCAR3 adaptor protein, NSP family member)
- BRAP (BRCA1 associated protein)
- CLCNKB (chloride voltage-gated channel Kb)
- CYP1A2 (cytochrome P450 family 1 subfamily A member 2)
- DCTN5 (dynactin subunit 5)
- DECR1 (2,4-dienoyl-CoA reductase 1)
- DNAAF2 (dynein axonemal assembly factor 2)
- DPYSL4 (dihydropyrimidinase like 4)
- FAM234B (family with sequence similarity 234 member B)
- FBLN2 (fibulin 2)
- GPD2 (glycerol-3-phosphate dehydrogenase 2)
- HLF (HLF transcription factor, PAR bZIP family member)
- HLTF (helicase like transcription factor)
- HTR3A (5-hydroxytryptamine receptor 3A)
- INE1 (inactivation escape 1)
- IPPK (inositol-pentakisphosphate 2-kinase)
- IQSEC3 (IQ motif and Sec7 domain ArfGEF 3)
- ITCH (itchy E3 ubiquitin protein ligase)
- ITGA2B (integrin subunit alpha 2b)
- KIF18B (kinesin family member 18B)
- KRT19P2 (keratin 19 pseudogene 2)
- L1CAM (L1 cell adhesion molecule)
- LOX (lysyl oxidase)
- LRRC41 (leucine rich repeat containing 41)
- MBNL1 (muscleblind like splicing regulator 1)
- MEIS3P1 (Meis homeobox 3 pseudogene 1)
- MIS18A (MIS18 kinetochore protein A)
- MRM2 (mitochondrial rRNA methyltransferase 2)
- NBR1 (NBR1 autophagy cargo receptor)
- NCOA3 (nuclear receptor coactivator 3)
- NFX1 (nuclear transcription factor, X-box binding 1)
- NOX4 (NADPH oxidase 4)
- NPR2 (natriuretic peptide receptor 2)
- NPY (neuropeptide Y)
- NQO2 (N-ribosyldihydronicotinamide:quinone dehydrogenase 2)
- PLA2G2E (phospholipase A2 group IIE)
- PODXL (podocalyxin like)
- PRKCI (protein kinase C iota)
- PRNP (prion protein (Kanno blood group))
- RBMS1 (RNA binding motif single stranded interacting protein 1)
- RETSAT (retinol saturase)
- RFPL2 (ret finger protein like 2)
- RFX1 (regulatory factor X1)
- RNASEH2A (ribonuclease H2 subunit A)
- SDC1 (syndecan 1)
- SNAPC3 (small nuclear RNA activating complex polypeptide 3)
- SOD2 (superoxide dismutase 2)
- SPINK2 (serine peptidase inhibitor Kazal type 2)
- SQLE (squalene epoxidase)
- SRC (SRC proto-oncogene, non-receptor tyrosine kinase)
- TCP10L3 (t-complex 10 like 3 (pseudogene))
- TCP11L1 (t-complex 11 like 1)
- TGM2 (transglutaminase 2)
- UBOX5 (U-box domain containing 5)
- ZNF148 (zinc finger protein 148)

Down-regulated or lower (103):
TNFRSF21, CENPE, CTBS, POP4, PUF60, CSNK2A1, CDV3, ADAM17, BARX2, BACE2, AGPAT1, SORBS3, TCAF1, CHRNG, TPM1, RFNG, CYLD, TCERG1, COL10A1, SDHAF3, LINC03124, GMFB, ODR4, BIRC2, DMRT1,
CPSF1, IKBKE, TBP, MISP, HSD17B12, ACSBG1, TP53, CD55, FIS1, KYAT3, GRN, RECK, TRAPPC11, AMZ2, PLS1, FASTKD2, CLCA2, ATXN7L1, CALM1, ABI3BP, AMT, SLC35F6, URI1, BPIFA1, CDKN2D,
ARL4C, CEP83, MRPS16, SYNGR3, EXOC7, CLN3, CREB1, CDC45, ALDH7A1, ACO2, RADX, SLC5A6, IGFBP1, CACNB1, SGCB, EGFR, CCL5, SRC, CTNNA1, ASAP3, MAPKAPK2, P4HA2, API5, C2, IDUA,
CPNE3, APRT, ERMP1, AKT1, GDPD5, ABI2, COL11A1, CABP1, ALDH4A1, CLXN, CALR, H4C4, AGO1, COTL1, C6orf47, PSMD2, METRN, STK10, COL16A1, ARL3, HBEGF, LINC00574, BLCAP, CDKN2A, CD24,
NFIL3, FBXL14, CPNE6

Set: CPC014 SKB 24H-stk397047-10.0
